Organism: Mus musculus
Source: Enrichr library Gene Perturbations from GEO
Set type: genes differentially expressed after knockdown, knockout, mutation or overexpression of the named gene
Resource: http://www.ncbi.nlm.nih.gov/geo/

Up-regulated or higher (209):
Cdc6, Il18bp, Exoc6b, Pim2, Tmem252, Sema7a, Clec7a, Lrp4, Cdca7l, H3c15, Dhodh, 4833413G10Rik, Lilrb4a, AU023617, Amhr2, 9130015G15Rik, Trim68, H2bc18, Xdh, Trim12c, Ebi3, Map10, Tlr13, Cyp1a1, Gpnmb,
Mela, Sik1, 1200015M12Rik, H3c3, Epb41, E430024C06RIK, C4bp-ps1, Olr1, Tslp, Tasl2, D9Ertd292e, Zfp930, Map3k6, LOC433053, Rgs1, Stk33, H60c, 1300002E11Rik, Prss22, A130038J17Rik, Pkib, Ahsp, Fam162b, Tesk2, Zfp979,
Pde8a, Cd207, Gpc3, Slc6a20a, Ube2c, Gm10309, Abhd15, Cd46, H2-Q5, Myrip, Col17a1, Ift70a1, Htr2c, Chi3l1, BC046401, Spidr, D7Wsu130e, Esm1, Gpr65, Mmp12, Zfp764l1, Ccdc122, Epop, 4930518I15Rik, Zbtb16,
1200016E24RIK, Ms4a6c, Serpina3g, Camp, Kntc1, Gm3893, Cxcl1, Ear1, Fkbp5, Cd209a, Zmynd15, H2bc4, Edn1, C920006O11Rik, Chia1, Catspere2, Ccna2, Fcgr4, Gzmb, Pilrb1, Gm14226, Npl, C030014L02, 2900002J02Rik, Rbsn,
B230117O15Rik, Zfp868, Wipf3, Homer2, Serpinb1b, Ildr2, Samd4, 4833417J20Rik, Baiap2l1, Zfp781b, Samd12, Chac1, Csf2rb2, LOC100503057, Mrap2, Clca1, Zfp324, Ube2l6, Wfdc21, Ucp2, 4833428M15Rik, Exd1, Mmp13, Adap1, Zfp949,
Zfp382, AA386476, D530037H12Rik, Prcc, Gm19439, Klre1, Pars2, Klra3, E030016H06Rik, Pde9a, Kantr, Klhl29, Anxa8, Adamts15, Trgv3, Slc6a2, Gnb1l, Slc4a1, Kctd12, Gm2192, E330020D12Rik, Dpep1, Slc13a4, Xlr3b, Mcoln3,
Tnfsf9, Chil3, Fam107a, Gm3892, Ccl17, Dcaf17, Il1b, 9330159F19Rik, Mndal, BC030308, LOC552908, AI594671, Grp, Havcr2, 6030422H21Rik, Klra17, Trp53inp1, BB283564, Rsad2, Hemgn, Tcf23, Dubr, 8430426J06Rik, Entpd1, Angptl7,
Mettl8, Birc5, H3c4, Lyve1, Ramp3, Ighg, Ocel1, Samsn1, Mdrl, Cutc, 5430439M09Rik, Spc24, Gdpd3, A4galt, H2-Ea, Slc26a4, Npr3, 4930578G10Rik, Alas2, Gm3579, Plekhj1, Mettl4, Cd99, Fam220a, Klrg1,
C230037E05RIK, Pmaip1, Ifi204, Zfp697, 4930486L24Rik, Rbm45, D10Bwg1070e, Snca, H3c14

Down-regulated or lower (391):
Aoc1, Mrgprf, Ada, Cd177, Jph2, Scd1, Ighg1, Tmem45b, Lce3a, Akap14, Serpinb3c, Igf1, Gm6756, Cidec, Slc25a35, Glycam1, Ak8, Yipf7, Slc40a1, Defb4, G530011O06Rik, Art1, Cyp4a12a, Cyp1b1, Thrsp,
1600029I14Rik, Mt3, Mb, Actn3, Ldb3, Gsta3, Sprr3, Lce3c, Ppil6, Myh6, Sirpb1a, Trdn, BB144871, Cd209f, Aplnr, Asgr1, Itgb1bp2, Aox1, Slc12a5, Nek5, Trim30d, H19, Fndc5, Nfe2l2, Pcp4l1,
Amy1, Tnnt3, Pgam2, Rsph14, Cd209g, Aldh3a1, Pck1, Dmkn, Mt4, Rsph1, Slc5a12, Prg4, H2-K1, Tcea3, Kif26b, Nipal1, Plekha6, Mlip, Lce3f, Loricrin, Gstt1, Lce1c, Dhrs7c, Rnaset2b, Cr2,
Bpifa1, Obscn, Ccl12, Lbp, Anxa9, Gsta4, 9130221J17Rik, Sh2d4a, Egr3, Frmd5, Krt4, Serpina3c, Krt13, Slc27a2, Fabp4, Tnfaip2, Gata5, Pde4dip, Dynlt1a, Atf3, Cdhr3, Gm2590, LOC552901, Stmnd1, Bpifb1,
Tnn, Slc35g1, Ppp1r36, Sfrp2, Sell, Ppbp, Akr1b8, Tnfrsf13c, Pf4, Myl3, Fcrl2, Prdm8, Atp2a1, Mybphl, Crct1, Mdh1b, F630007L15Rik, Lrat, Gdf10, Clec10a, BC021614, Has1, LOC74457, Dgat2, Krt15,
Fgf12, 8030447M02Rik, Mfap5, Saxo4, Hrc, Chek2, Aldh1b1, Abcb6, Actn2, Corin, Cnfn, Lce1i, Myot, Hmox1, Ankrd1, Cd79a, Evpl, 1700012B09Rik, Timmdc1, Mela, Wnt11, Ces1g, Sbspon, Cpxm1, Pln,
AU040972, Osgin1, Acsm1, Adipoq, Bcl3, Tnnt1, Acta1, Rnf128, Myl7, Myoz2, Cfap206, Rsph3b, Fam171b, Bex1, Foxj1, Prr29, Ces1f, Nqo1, Xirp1, Clec4n, Vit, Ca3, Ttn, Srl, Ngef,
Igkv6-15, Lce1a2, Tle6, Vat1l, Bank1, Tnnt2, Reg3g, Cmbl, Tpd52l1, Hspb7, Trim54, Myl4, Tnni3, Sertad4, Ucp1, Ryr2, Lypd2, Synpo2l, Mcrip2, Pon1, Calml3, Liat1, Myom1, Mtss2, Trim5,
Tnnc1, Spib, Lce1d, Adgrg1, C79242, Chdh, Gpx2, Tmem212, Dsc1, 6430537K16Rik, Ndrg4, Kcnn2, Krt78, Kcnh2, Wif1, Myh8, Ces1e, Slc25a12, GM2397, Cmtm8, Igfbp2, Gstm1, Ckm, Egr1, Lce1b,
Gpd1, Lsm4, Apoc1, Tcap, Cfap52, Lmod2, Zfp9, BC048546, BC018473, Pgd, Teddm3, Slc43a1, Pir, Tmem182, Cyp26b1, 1110002E22Rik, Crispld1, Gsg1l, Asprv1, Retn, Gclc, Vsig4, H2-Q6, Izumo4, Bag2,
Trim63, Cfd, Coro6, Plin4, Txlnb, Calm4, Ltf, Ephx2, Clec1b, Hrnr, Retnla, LOC552902, Cthrc1, Gstm5, Gsn, Cmya5, Marco, Sowahb, Fam25a, Lypd5, Penk, Arsk, Acsm3, Ugt1a10, Clec3b,
Gm19935, Cd5l, Hspb6, Mzb1, Cox7a1, Rps4l, Mylpf, Cox6a2, Pla2g2d, Cwc22, Gdpd2, Igkv12-46, Aoc3, Hamp, Cdhr4, Tmem38a, Lce1a1, Rnf227, Kdelr3, Myh1, Cd55, Gm32819, Eno3, Myl1, Tnnc2,
Islr, Bbof1, Gm94, Tmem132c, Pygm, Mylk3, Nes, Clybl, Sgca, Lrrc18, Socs3, Apobec2, Rbm46, Ckmt2, Ppp1r1b, Fads2, Me1, Actc1, L3hypdh, Acox2, Lrtm2, Gstm2, Rhou, Cox8b, Mir692-1,
Neb, Kcnj13, Fetub, Gss, Pm20d1, Slc2a4, Cyp3a13, Cfap263, Aox3, Lrrn4cl, Gpld1, Klhl41, Trabd2b, Sln, Cyp2a5, Arxes1, Eef1a2, Asb2, Nppa, Txnrd1, Pigr, Krtdap, A330076H08Rik, Cd19, Lrrc36,
Smpx, Tnni2, Tubb1, Gkn3, Meig1, Sult1d1, Olfml2a, Mfap2, Pfkm, Adig, Fhl2, Slc22a3, Ms4a1, Csrp3, Slc47a1, Dach1, Lgals7, Ifi27l2a, Fsd2, Lrrc26, LOC100505027, Susd2, Hspa1a, Smim8, Serpinb3a,
Myom2, Kprp, Sptssb, GM19270, Casq2, Fam3d, Fbp1, Fcmr, Ly6d, Csta1, Cyp4f15, Gstz1, Pla2g4b, Nrap, Hdc, Cdh2

Gene set: Nfe2l2 KO mouse GSE18344 sample 961
Study: GSE18344
